Organism: Homo sapiens
Source: Harmonizome dataset LINCS L1000 CMAP Signatures of Differentially Expressed Genes for Small Molecules
Set type: small molecule perturbation
Association: gene-small molecule associations by differential expression of gene following small molecule perturbation
Measurement: gene expression by L1000 assay

Increased expression (44):
P4HTM, NDRG1, NRIP1, RARRES2, ADH1B, MMP1, PLEKHM1, CSTA, CD14, G3BP1, MMP9, MAFB, KRT17, AGTR1, PEG10, SLC25A4, ERBB3, HLA-DQA1, PAPSS2, SEMA3C, GSTA1, SNX7, ATP2A3, AMIGO2, DNMT3A,
S100A9, CEP57, MAN1A1, DLD, CP, AUTS2, HMGN5, ZNF395, IPO13, NUSAP1, NKX3-1, HPRT1, CPE, APOD, KMO, ITM2A, DEPTOR, DAB2, S100A8

Decreased expression (47):
- PRSS3 (serine protease 3)
- B3GNT1
- RELN (reelin)
- LRRC17 (leucine rich repeat containing 17)
- DUSP6 (dual specificity phosphatase 6)
- TLK2 (tousled like kinase 2)
- ECHDC2 (enoyl-CoA hydratase domain containing 2)
- EPHB2 (EPH receptor B2)
- ALDH1A1 (aldehyde dehydrogenase 1 family member A1)
- PRSS2 (serine protease 2)
- PHLDA1 (pleckstrin homology like domain family A member 1)
- ID1 (inhibitor of DNA binding 1)
- PHLDA2 (pleckstrin homology like domain family A member 2)
- SCUBE2 (signal peptide, CUB domain and EGF like domain containing 2)
- IER3 (immediate early response 3)
- DHRS2 (dehydrogenase/reductase 2)
- F2RL1 (F2R like trypsin receptor 1)
- MAFF (MAF bZIP transcription factor F)
- RUFY3 (RUN and FYVE domain containing 3)
- TFF3 (trefoil factor 3)
- STC2 (stanniocalcin 2)
- IGF2BP3 (insulin like growth factor 2 mRNA binding protein 3)
- 1060P11.3
- NGRN (neugrin, neurite outgrowth associated)
- KIAA0485
- GRIA2 (glutamate ionotropic receptor AMPA type subunit 2)
- AKAP12 (A-kinase anchoring protein 12)
- FOSL1 (FOS like 1, AP-1 transcription factor subunit)
- EPHA2 (EPH receptor A2)
- EGR3 (early growth response 3)
- TUBB2A (tubulin beta 2A class IIa)
- PLIN2 (perilipin 2)
- TM4SF1 (transmembrane 4 L six family member 1)
- ABAT (4-aminobutyrate aminotransferase)
- HES1 (hes family bHLH transcription factor 1)
- SERTAD2 (SERTA domain containing 2)
- PTPRN2 (protein tyrosine phosphatase receptor type N2)
- SRGN (serglycin)
- RGS4 (regulator of G protein signaling 4)
- KLF10 (KLF transcription factor 10)
- PGC (progastricsin)
- TACSTD2 (tumor associated calcium signal transducer 2)
- ACSL1 (acyl-CoA synthetase long chain family member 1)
- ST7 (suppression of tumorigenicity 7)
- NETO2 (neuropilin and tolloid like 2)
- PDZK1 (PDZ domain containing 1)
- EREG (epiregulin)

Gene list: BRD-A12409803_-666_SW620_6.0_h_40.0_um
